Organism: Homo sapiens
Source: CM4AI KOLF21J CRISPRi Gene Perturbation Atlas, Harmonizome

Up-regulated genes (226):
ABCC11, ABCG5, ADGRF4, AGAP2, AGTR1, AKR7L, ALOX15B, ALOX5AP, ALOXE3, ALPG, ANAPC4, ANGPTL8, ANKRD53, ANKS4B, ANXA8, APOL3, ATP5MJ, ATRNL1, BAHCC1, BEST2, BLNK, BSND, BSPH1, BTN1A1, C1QL3,
C22orf42, C2orf72, C8orf74, C8orf90, CACNG1, CACNG3, CCDC190, CCL21, CCR3, CCR6, CD68, CDC37, CERT1, CFAP107, CFAP119, CFAP299, CFAP65, CFH, CIMAP2, CLDN2, CNGB1, CNR2, COL9A3, COX7B2, CPN2,
CRHBP, CRYBB1, CRYBB2, CRYBB3, CSNK2A3, CST1, DCST1, DDX4, DLL3, DMRT1, EFCAB3, EFCC1, EGR2, EMP1, EPX, ERGIC2, ERO1A, FAM177B, FAM209B, FAM216B, FAM9C, FBXL5, FCN3, FGD2, FGF17,
FSHR, GATA2, GBP6, GFI1B, GJB3, GJB5, GJD4, GOLGA6L7, GPR26, GPR75, GRIP1, H1-0, H1-6, H3C14, HCLS1, HCST, HLA-DMB, HMX1, HNRNPA1L3, HPCA, HRH3, IL12A, IL19, IL1A, IL5RA,
IRX1, IRX4, ISLR2, ITGA8, KAT7, KCNE1, KCNJ15, KCNJ4, KIF19, KLF4, KLLN, LAIR1, LANCL3, LAX1, LGALS12, LGALS9, LHX2, LOC124900192, LORICRIN, LRRC25, LRRC43, MAG, MAGEA3, MAGEB4, MBOAT1,
MGP, MSANTD1, MSC, MT1M, MTRF1L, MUC17, NACA2, NIPA2, NKX2-6, NLRP3, NOL10, NPBWR1, NRSN1, NTN5, OAZ2, OCM, OPRL1, OR10A2, OR51M1, OR9Q1, PADI6, PARP15, PATJ, PLAAT2, PLD2,
PLEKHD1, PNPLA1, POU4F1, PRAMEF11, PRR22, PRSS38, RAB44, RAB6D, RASSF10, RLF, RNASE6, RNF17, RP1, RPL34, RPL3L, RSPO1, RSPO4, SCGN, SCNN1G, SDR16C5, SDSL, SELL, SGK2, SHCBP1L, SIPA1L2,
SLC22A13, SLC22A9, SLC25A22, SLC26A9, SLC2A13, SLC36A3, SLC39A5, SLC6A3, SLC7A9, SLITRK1, SMIM35, SMPX, SMYD1, SNX3, SPATS1, SPRR1B, SRD5A2, SSTR5, ST18, STARD6, TBC1D3B, TCAF2, TCAP, TEKT1, TMEM100,
TMEM236, TMEM40, TMIGD2, TRAF3IP3, TREML1, TREX2, TRIM11, TRIM33, TRPM8, TSLP, TSPAN8, UBE2N, UBE4A, UGGT1, UMODL1, WDFY4, WDR20, WDR76, WFDC6, XKR3, ZC3H12D, ZNF132, ZNF426, ZNF436, ZNF679,
ZNF843

Silenced gene: MCOLN1
